Set: Ibuprofen-90 mg/kg in Corn Oil-Rat-Liver-1d
Species: Rattus norvegicus
Database: Enrichr library DrugMatrix
Set type: genes differentially expressed in rat or human cells and tissues after a compound
Resource: https://ntp.niehs.nih.gov/drugmatrix/

Up-regulated or higher (280):
Ceacam1 Zfx Azgp1 Slc6a18 Msmo1 RGD1564906 Mtarc2 Uqcrh Selenbp1 Hmgcs1 Abtb2 Ebp UGT1A6 Slc7a12 Tpsb2 Id2 Eif4ebp1 Id3 C1qa Rpl12 Alb Acsl1 Maob Cyp7a1 Cd14
Tpt1 Abcb11 Cd36 Tln2 Tgm2 Mag Psmd11 Slc19a2 Pef1 Dusp2 Mtor Cars1 Retsat Csad Churc1 Slc27a2 Ces1c Decr1 Cisd1 Asgr1 Agt Srd5a1 Tmed7 Acss2 Cpt1a
Sc5d Ybx1 Pgrmc1 Gars1 Psme1 Gk Osgin1 Lars1 Prdx1 Mrpl30 Abhd14b Lamp2 Cth Tm4sf4 Ang Tent2 Spp2 Slc22a7 Nr1h4 Agxt2 Eci3 Irf7 Apoc1 Glul C9
Copz1 Nptxr Fmo5 Serpind1 Ugt2b15 Rrp7a Slc40a1 Selenop Pts Rnls Fgb Akr1d1 Rnf139 Kmt2b Upb1 Auh Baat Pitpnb Echs1 Lypla1 Clec4f Rack1 Plac8 Idi1 Rpl39
Asns Srsf5 C1qc Stmp1 Notch2 Clic2 Psmg1 C1qbp G6pc1 Mrps12 Man1a1 Hspa8 Ldha Slc22a18 Pdia4 Avpr1a Prodh2 Abcb6 Lss Mat1a Macroh2a1 Glyatl2 C1qb Ints13 Mvd
Trim28 Gpha2 Cfi Cxcl12 Slpi Plrg1 Ephx1 Cyp17a1 C4bpa Rpl10 Akr1a1 Spcs3 Nt5e Lipc Hnrnpk Rps10 Slc3a2 Alad Nit2 Pon1 Ndel1 Cyp2f4 Vtn Acox1 Gdf15
Canx Rtl8a Slc6a13 Phlda3 Cavin3 C1s Comt Rps17 Orm1 Stt3b Plg Zfand6 Oas1k Pdlim1 Glmp Hrg Popdc2 Adamtsl4 Fabp7 Cyp2c6 Psmd2 Rbp1 Ptpn11 Rps6 Fads1
Hspb3 Cpn1 Nqo1 Ctsd Gclm Sult2a1 Tyrobp Psmb10 Fads2 Fabp1 Ing4 Gss Fetub Cdh17 Nsdhl Cyp4f6 Kank1 Gc Eif4g2 Yars1 Nipsnap1 Vkorc1 Dnajc12 Akr7a3 Acsm2
Psma1 Stard10 Cox18 Dram2 Med23 Fcgrt Atp5f1a Pon2 Fbp1 Tprg1l Ctss Nsun2 Acbd3 Apoo Adh1c Irak1 Sephs1 S100b Fah Gsta2 Cyp2c22 Ap2m1 Adh4 Smim14 Nupr1
Itih4 Tubb4b Ltbp4 Calm2 Serp1 Prlr Slc25a3 C17h6orf62-ps1 Mdh2 Hadhb Plbd1 Irf9 Acly Tspan12 Slc10a1 Amacr Ppp4r3a Serpina11 Sccpdh Stmn1 Lrpprc Naxd Sdc2 Adora3 Cp
Mtpn Atp5pb Tmbim6 C4bpb Tnf Ephx2 Hsd17b2 Usp18 Txndc12 Stbd1 Atp5mc1 LOC120101643 Fth1 Psat1 Sult1e1 Psmd12 Pck1 Dpyd Emc3 Gjb1 Cltc Rps8 Rb1 Slco2b1 Serpina3m
Osbpl9 Tmem97 Cox5a Fdft1 Hpn

Down-regulated or lower (320):
Abcc6, Acaa2, Acad8, Acadm, Acads, Acp2, Acsl4, Acy1, Adhfe1, Adi1, Adtrp, Ahcy, Alas2, Aldh3a2, Amfr, Ammecr1l, Anp32a, Aox1, Apcs, Apoa1, Apoa2, Apoa5, Apoe, Arf4, Arl8b,
As3mt, Tat, Atp5mc3, Babam2, Bcas2, Bckdhb, Bkgd, Bola1, Bri3, C2, C3, Ca3, Ca5a, Capn15, Ccs, Cd74, Cd8b, Cdc50a, Cdh1, Cdkn1a, Cdo1, Cdv3l1, Cebpa, Cela1, Cert1,
CES5, Cib1, Cideb, Clk3, Clp1, Clpx, Clu, Cmbl, Cmpk1, Coa5, Copb2, Cox7a2l, Cox7b, Cpne3, Crem, Cul3, Cyb5a, Cyp1a2, Cyp2a2, Cyp2c11, Cyp2e1, Cyp3a18, Cyp3a23-3a1, Dars1, Dctpp1,
Dcxr, Ddc, Ddx50, Degs1, Dgat2, Dhrs1, Dhtkd1, Dnaja2, Dnajc3, Uox, Dohh, Dpys, Echdc2, Eef2, Ei24, Eif2s1, Eif3h, Eif4a1, Enpp3, Ergic1, Erp29, Ethe1, Fahd2a, Fam98a, Fasn,
Fbxw5, Fkbp11, Fmo3, Foxa1, Ftcd, G0s2, Gamt, Gbe1, Gcgr, Gck, Gls2, Gnb1, Gnmt, Golga7, Gpat4, Gpbp1, Grhpr, Grpel1, Gspt1, Gsta3, Gstt3, Hacl1, Hao2, Herpud1, Hmga2,
Hmgcr, Hmgn1, Hp, Hsd17b6, HSD3B, Hsd3b7, Hspa5, Hspe1, Ibsp, Icam1, Ifit2, Immt, Inmt, Insig2, Insyn1, Isca2, Itih3, Ivns1abp, Kat2b, Kcna2, Kdelr1, Khk, Klf9, Pnp, Klkb1,
Kmo, Kynu, Lamp1, Lamtor2, Laptm4b, Ldhal1, Ldhd, Lman1, LOC679725, LOC685548, Lrp1, Macrod1, Manf, Map2k5, Mapk6, Mgmt, Mgst1, Micos10, Mif, Mpnd, Mrpl15, Mrpl16, Mrpl17, Mrpl53, Mrps31,
Mrps7, Msrb1, Mtarc1, Nap1l4, Ndufa5, Ndufb5, Nedd4, Nedd8, Nfe2l2, Nfib, Nit1, Nme2, Nr0b2, Nr1i2, Nrbp2, Nrep, Ntmt1, Nudt4, Olr59, Ostf1, Otc, Pabir1, Pah, Pawr, Pbld1,
Pccb, Pdia5, Pdk1, Pebp1, Pecr, Pemt, Perp, Pfdn1, Pfdn5, Pfkfb1, Pigr, Pigu, Pkdcc, Pklr, Pmvk, Pnrc1, Pop5, Ppa1, Ppp1r3c, Ppp2r5e, Prdx4, Prkra, Psma4, Psma5, Psma6,
Psmb3, Psmd3, Psmd6, Pxmp4, R3hdm2, Rarres2, Rbis, Rbm39, Rbm8a, Retreg1, RGD1309362, RGD1565157, RGD1565889, Rhoa, Rida, Rnf10, Rnf8, Rnh1, Rpl10a, Rpl23, Rpl29, Rpl6, Rpp14, Rps11, Rps19,
Rps20, Rps3a, Rpsa, Rrbp1, S100a16, Sar1b, Scp2, Sdf2l1, Sdf4, Sds, Sec11c, Selenof, Sephs2, Serpina3c, Serpina3n, Shfl, Shmt2, Slc22a1, Slc25a10, Slc25a30, Slc37a4, Slc38a3, Smad5, Sod1, Sparc,
Spon2, St3gal6, Stac3, Sult1a1, SULT1C1, Tacr1, Tardbp, Tbca, Tcp1, Timm8a1, Tmcc2, Tmem14c, Tmem176a, Tmem256, Trak1, Tram1, Tsku, Tst, Ttc13, Ttn, Tuba1b, Txn1, Ube2b, Ube2g2, Ube2z,
Ubl3, Ugp2, Uqcc2, Urod, Usp38, Usp5, Vdac2, Vmp1, Vps25, Vps51, Washc3, Wbp2, Wfdc2, Xylb, Yipf1, Yipf5, Zeb1, Zfp354a, Zfp36l1, Zfp598
